Organism: Homo sapiens
Source: Harmonizome dataset NIBR DRUG-seq U2OS MoA Box Gene Expression Profiles (part 2 of 2)
Set type: drug perturbation
Association: gene-drug perturbation associations by differential expression of gene following drug perturbation
Measurement: gene expression by RNA-seq

Decreased expression, continued:
SPAG5, AKIP1, BANF1, TBC1D9B, LAMTOR1, ZC3H7B, SVIP, ORAI2, SLC39A14, VAMP8, CLNS1A, CHST14, SH3GLB1, ACOT9, SERPINB6, DHRS4L2, CENPA, FXYD6-FXYD2, SMYD2, NDN, ELOVL6, SPAG7, BCAT1, SERPING1, SLC35D2,
STRN4, KIFC3, TOMM34, HNRNPK, EPB41L3, RAB8A, UBE2Z, SEPTIN11, NQO1, ARPC2, MCM3, ZNF358, KCNJ3, TNIP1, RHEB, MMP14, EPDR1, PRAME, PRELID1, TOMM22, COL8A1, ARPC1A, SH3BGRL3, ADGRE5, MCM7,
ARPIN-AP3S2, ZBED11, VRK2, PSMC3, MAB21L4, ZNF32, SSH3, MINDY4, VSIG10, TMPO, TCF12, RPL22L1, MCM5, JADE1, PCBP2, WDR13, PALM, PDLIM7, LMAN2, PTGES2, RBM14-RBM4, NONO, FTSJ1, CCT6A, PLK2,
ANP32E, CDH13, ORAI3, HNRNPM, NIPSNAP2, RBMS2, MDFIC, EIF4EBP1, KNSTRN, CTSZ, SKA2, MTLN, STAU2, GPC4, KLHL42, CCNJL, CERCAM, NUTF2, ARFGAP2, SMARCD1, NPRL3, TGM1, ZNF219, ELFN2, TMBIM1,
NDUFC1, NT5C3B, C5orf24, PSMA1, PRPF40B, METTL9, SNRPN, UQCC2, YWHAZ, EEF1A1, GALNT14, NDUFB2, PGRMC2, CHD1L, PKIB, MRPL33, FAM171A1, HPS4, VPS35L, RXYLT1, SSU72, HOXC9, DYNLRB1, SEPTIN9, EDIL3,
TNS1, SH3BGRL, ZMIZ1, FLOT1, ATP5MC1, PSORS1C1, ASPH, CBX1, MGAT4B, PCGF2, ADNP, LHPP, PLEKHO1, RCC2, DTX3, BUB1B, CMPK1, RARRES2, DNAJC15, MOB3B, C8orf58, DPH5, MSRB2, TGFB2, SUPT16H,
MSI2, UGP2, HOXA11, PIANP, TAX1BP3, CFL2, FADD, SCHIP1, HEXA, PPP1R13L, ADAR, TACR1, BCL2L1, PPIE, FOXM1, CST3, MTHFD1, HNRNPF, UQCR10, DLGAP5, MRPS18B, RBPMS2, FIBCD1, MSL1, SELENON,
DMAC1, MAP3K7CL, NOP10, CENPH, ID1, LSM6, CTXN1, DPYSL3, RAI14, PLPP2, HTR1D, SYT17, AEBP1, SUV39H1, TP53, UCP2, DIPK1B, KCMF1, SMAD7, ZNF395, ZCCHC3, TAFA5, ALPK2, INPPL1, MRGBP,
ADORA2B, PSMD14, EPC1, DTD1, MRPL30, SUGCT, ANXA7, MYCBP2, LARP1, SENP3, SLC29A1, CENPN, EXOSC6, DYNLL1, CD99, FBLIM1, CXCL14, HP1BP3, TCF7L1, TP53I11, SFPQ, SAMD4A, RAPGEF1, LAMA5, PRAF2,
NUDT15, BMP5, ESPL1, NIPSNAP3A, SPINDOC, NCKAP1, DMAC2, IPO5, SSH1, SNX7, CAMK2D, C19orf12, ST6GALNAC5, AP3M1, HSPE1, SP100, COA6, DERA, HRCT1, OCIAD2, CMBL, ARPP19, RNF135, SRP14, PRR7,
PSPH, ACTR3, EI24, WDR77, HNRNPA3, JPH3, PKP4, ZNF467, AJUBA, CIRBP, TSEN15, RNF213, SYNGR3, MAP3K20, TAF6, WFDC3, FKBP4, TM9SF4, SIX5, VPS54, NOTCH3, ACCS, NPC2, KIAA1671, TSKU,
SPTB, PRNP, HNRNPA0, MED16, RAB1B, UBQLN1, PRC1, DUT, RAB31, MANBAL, LRFN4, PXDN, PTGFRN, UBE2E2, CCNY, QSER1, AMOTL1, MRC2, FOXN3, PER3, ALOX5, PBDC1, CLN6, FAM114A1, SPATS2,
FUBP1, ARHGAP11A, C6orf15, SYTL1, HOXB3, TOE1, EXOSC8, AVEN, IMPDH1, MCM6, MRPS15, PPP6R2, DCBLD1, RASGRF1, CMSS1, EDARADD, FAAP20, GSTO2, TMPRSS4, SDHAF2, RHOA, RPN2, MAGEA1, DPP3, RHOBTB1,
LRRC37B, CCNG1, VSTM1, KLHDC3, SLC39A13, TIMM13, WDR33, ANLN, AP1S1, TLCD3A, PRMT2, MZT2A, IDS, DZIP1, ERO1A, SLC4A2, ABHD4, INTS14, RAD23B, EIF2B5, PLAU, TMX2, RIMKLB, CLMB, WDR1,
GLI3, VPS4A, RNPS1, MAP4, MCCC2, TWF2, KIRREL1, TAF9B, DPEP3, PNPO, LBX2, TCEAL4, AOX1, DEPDC1B, C1QTNF2, MTFP1, NUAK1, SYNJ2BP-COX16, CBX5, TM4SF1, RBM10, TPM2, TMEM219, VCP, LRP12,
MED10, LCTL, FLII, IGF1R, CDCA5, PRR5L, ATP5MC2, CRABP2, NR2F2, KRT7, TMEM126B, MANEAL, ECHDC1, TTYH3, TBC1D1, MTG1, METTL1, RFTN1, AFG3L2, RBSN, PTRHD1, NTPCR, CLTA, PAPSS2, ZNF428,
MYO1E, HSPD1, ATP5PB, PATZ1, TRIM5, ZFPL1, INTS9, COL4A1, DAZAP1, MEPCE, REV1, DNMT1, RIPOR2, EIF5AL1, LMNB1, VGLL4, MED12, ST20-MTHFS, ALDH18A1, BCAR1, ANXA3, APBB1, USP13, ANAPC7, TRIM32,
VEGFB, IPO4, KRT10, GPATCH4, SLC5A6, GLYCTK, EID1, CNPY4, MLLT11, MLLT6, CEBPD, BEAN1, NCAPH2, TM7SF3, TEF, PIGT, PRDX3, PSMB6, TNNI3, SCCPDH, NREP, SH3KBP1, XRCC5, CENPL, PSMD7,
HSPBP1, PTK2, GSTK1, CTDSP2, U2AF2, EIF4B, ATIC, UBE2E1, MCUB, CENPV, BIRC7, NUP62, CAMK2N1, ANXA11, NCK2, PHETA2, AEN, EIF4H, ATP5F1E, MYL9, ARF1, PTOV1, INPP5D, ORMDL1, FARP1,
MAZ, HMGN2, DNAJC5, RBFOX2, RABL6, TMEM80, FKBP3, SYTL3, POLE3, TMEM101, CDA, MKI67, EIF2AK4, YY1, ZRANB2, PTPN9, SLC43A3, IL4R, TENM2, ADGRA3, SCAF1, CD276, TMEM222, MAPKAPK2, SLTM,
CUL7, STRA6, CDCA8, COPS6, TMEM54, PTBP1, SRSF3, DENR, FANCI, FLOT2, TMEM45A, EIPR1, WWC1, NCAPD2, DENND5A, CARM1, GLMP, SMPDL3B, TMED1, SOX9, DMKN, LYRM4, PCNP, PPM1M, SCLT1,
NDUFAB1, PPIF, RRP36, FGD1, PNN, CLIC1, ARHGEF17, FBLN1, GBE1, ZBED1, CYB561A3, ABHD14B, PDLIM4, ELF4, LIF, NMT1, IPO7, ATP6V0E1, MAGEC1, GAREM2, TTF2, ING4, RANGRF, IKBKE, TIMM23,
HOMER2, TRIP13, HSF1, SOS1, IFITM2, FAT1, CDC42SE1, DDX60L, CYFIP1, SUMF2, ZCCHC10, ABCC3, TMSB15B, GLIS2, SPC25, WNT11, TK2, DCPS, RFLNB, ARL8A, SERBP1, OIP5, PSMG4, PCGF5, RUNX1,
ARL2, SMC4, RPP25L, CYBRD1, KLHL5, CUEDC2, PDIA3, FXN, RFXANK, MOB1A, CDCA4, RUNX2, ADAM9, GPSM3, POTEF, SOX12, MMAB, GNAI1, RIN3, MUC12, WWC3, CDC42EP1, MED24, HLA-C, PBX3,
SNX12, PPP1R8, STAC, ASIC1, MEX3A, CANT1, WNT5A, DDX6, HSPB2, PDCD5, POLR1B, ARF3, ABCF2, C12orf57, BMP1, MXD3, GTSE1, C19orf33, NCAPD3, STEAP3, ALPL, USP11, MGME1, POLE4, RASL10B,
WDR4, CTNND1, PARP14, RBMS3, GNB5, CD70, ZFYVE26, PATL1, TMEM65, XBP1, RNF187, CERK, COMTD1, KCNH8, CKAP2L, SENP6, MTMR2, WLS, WWP2, ABL1, BOK, ZPR1, FOXP1, APP, PPIL1,
IVNS1ABP, NTM, ADAMTS12, SFXN1, FUS, ABHD12, GTF2IRD2B, SPRYD4, LAMTOR5, SMYD5, UNC119B, S100PBP, PHLDB2, NAP1L4, HOXC6, FAM120A, LYPD6, RSRC1, TMEM63A, RCOR3, TMEM106C, PABPC1, CASP6, LGALS3BP, CZIB,
CWC27, F12, ZMYM4, FANCG, YPEL5, AIFM2, COA3, DHRS11, HAUS4, PITX1, PLAGL1, RAMP2, SPATA20, TMSB15C, TMEM254, PHF5A, MRPL34, RAB27A, TIMMDC1, NSMAF, EFEMP2, CLCC1, CCL3L1, C12orf75, NR2F6,
ILDR2, UGDH, NOL3, ZBTB47, UQCRFS1, LSM5, WBP11, TRIM38, FECH, LGALSL, PCCB, ALDH9A1, NANOS3, TRO, EBI3, LIMS2, SSR2, FPGS, ARHGEF1, APOLD1, TMA7, DYNC1I2, PAICS, TAB2, MPHOSPH6,
DARS2, SSC4D, CUL1, PDIA4, SVBP, RCC1, OGFRL1, PDXK, RNF220, NAE1, NAT14, AP2B1, CMTM8, EMB, TSPYL5, KIF1C, TRIR, HACD1, HNRNPLL, BNC2, SF1, GJD3, CLIP4, PTPRG, PLCE1,
UBE2V1, TOP2B, UNKL, CDK1, ATP5MF, SOAT2, LRP3, FAM168B, FKBP10, MTUS1, NACC2, TXNRD3, PEX10, ACOD1, DCP1B, ANXA6, DCBLD2, KPNA2, CTBP1, TRA2B, HIRIP3, TPGS1, IFNGR2, NCAPH, GPR176,
KANK1, ZDHHC2, CIZ1, SRP72, COX20, CPNE1, HMGB3, PRRC2B, LDLRAD4, DKC1, THOC7, ACAA2, BCL7C, PLXNB2, SP3, RGS19, CSTF2, BLMH, DPY19L1, CTBP2, DLG5, HLA-B, NTAN1, VBP1, LANCL1,
HACD3, VAMP5, PRMT6, DOCK2, PCOLCE, LSM14A, RTL8A, PTPRK, SH3BP4, RABL3, ERBB2, WNK1, KIF2C, PKN2, HSPA8, RMI2, TMEM238, ENOSF1, TFG, PPP1R11, CHST3, ZNF827, RBM39, PGK1, CALM3,
SLC25A26, WDFY3, MICAL2, TMEM271, VANGL1, CSK, ARID1B, NINJ1, SNW1, ANTXR1, KXD1, KATNAL1, PGLS, MSRB3, CHMP4B, RBBP4, PHF23, HR, FANCD2, APOL1, STMP1, RNF141, SDF4, CCDC97, CBX3,
PHACTR2, MGAT5B, TMEM248, ZNF689, HUWE1, MRPS27, MARCO, RBMS1, SLC35F2, PARVG, TP73, ANKRD44, PHF10, SEC61G, NBAS, MRPS14, FOXJ2, DIS3L, HPS1, SLC22A17, TIA1, MAP4K2, FBN2, CCT4, ZBTB45,
TBL1XR1, PCNX4, IKBIP, PROSER2, CEBPZOS, PLS3, SLC25A13, RACGAP1, CIC, MATR3, ZKSCAN2, TMEM268, TIMELESS, UBASH3B, TLK2, SFMBT1, PPP2CB, CS, KIF20A, SMDT1, MCUR1, PSTPIP2, DENND1A, CAPZB, TOPBP1,
NAA60, SNX24, CYB5B, IPO9, MORF4L2, TACC3, DCHS1, APBA2, SAFB, SLC33A2, B4GALNT1, SPACA6, RND3, ZFP64, WDR6, NT5DC2, SLC7A11, SNRPG, CKAP5, SLC25A24, GINS1, AKT2, DNAJC19, TMEM200C, ATG10,
PCK2, TRIM56, CCDC22, STARD13, DNAJC11, ZNF747, CTNNA1, JPH4, ZDHHC12, SF3B1, ZNF644, SLC35B1, CACNB3, TMEM147, DUSP3, RNF2, STARD3NL, INTS7, SNRPA, KIF3C, MN1, MAP3K6, MAGEA11, ZNF704, ADRA1B,
LRIG3, SRSF8, ZNF185, MDFI, FZD2, AIMP1, HJURP, PARP12, GAR1, VPS45, ZC4H2, PLAC8, OTUB1, TGIF1, SMIM19, NIPSNAP1, SLC6A9, TMEM214, SEL1L3, MAEA, HUNK, STAT6, SEC23A, LRTOMT, MRPL3,
FKBP1C, CAMTA1, BTBD1, ADGRB2, PHB2, PSMG2, CYREN, MED6, POMT1, AFAP1L1, NRG1, TWF1, CHAMP1, COX11, TREX1, PRKRA, CREBBP, CEP78, LRRFIP2, CPSF4, CENPO, MAP3K12, URM1, CFAP58, AKT1,
TRIM6-TRIM34, DGKA, RAB6A, USP40, PHTF1, UNG, RAI1, WTIP, GATB, DMTN, POGK, SNRPE, SET, ZNF451, HDAC2, TSLIG3C, RBFA, GPHN, SLC48A1, SEPTIN7, SETDB1, MVB12B, CUX1, C11orf58, ETV6,
ALYREF, NADK2, SS18, MYRF, TMEM14B, BNIP3L, SHISA9, PKNOX1, XRN2, IMMT, PLOD3, ITGAV, ACP2, COMMD9, CSTB, COPZ2, PBK, PABPN1, USP34, ZNF503, NARS2, ZNF280D, TCEAL2, UBE2V2, TIMM17B,
WNT3A, RBBP8, RPL7L1, COMMD1, MESD, GPRC5A, SCMH1, HENMT1, TYW3, GPX7, PRKDC, TSR2, DCUN1D1, ST7L, TLNRD1, POLR2D, METTL22, ETS1, RUVBL1, SLC35A4, PDPN, DGUOK, PARP2, MUSK, PPP1R9B,
LRIG1, ZC3H11A, SLC7A1, DAB2, CLPP, SBF2, HCFC1R1, MYL6, TRIM8, ADGRG1, ATRX, MEF2A, GATD1, SACK1H, LRR1, TMEM97, NR1D2, EVL, KIF5B, ZNF662, RBM15B, SLC39A10, MRAS, C8orf88, DPM2,
IL7R, SRPX2, TMEM255A, MYD88, CDK5RAP2, NUP188, ARHGAP29, MGST1, NMU, TTF1, SNX6, AP1G2, TAF11, ZFAND3, SPC24, MCFD2, ATPAF1, PFKM, LOX, GTPBP6, PIAS3, MB21D2, BEX2, FGF11, HEBP1,
PCBP4, DYNLT1, KPNA4, UBXN6, CSNK1D, SDC3, IL31RA, KIF18B, DIMT1, PPM1F, ZMYM3, CCDC167, P4HTM, DHX15, C8orf33, ARHGAP1, HNRNPDL, MIMS2, CUL4B, BPTF, EIF2D, NAGLU, HMGN4, TBC1D22A, PTPRJ,
ADH5, ACSF3, ARSI, COQ9, RNF169, FOSL2, NLRX1, GUF1, TOMM40, VDAC3, PRRX2, PRCC, APEX2, ICMT, RBFOX3, CDKAL1, MSL3, RAB4A, ITPR3, BLOC1S2, TRAM1, AOPEP, TMEM230, SLC35B2, SERP1,
TGFBR3L, SLC25A37, ADORA1, ZBED5, APH1A, MYO3A, HGSNAT, MTA2, NDUFA9, RAP1GDS1, PEX2, PHF2, ZNF749, PKN3, SLC1A3, SMARCA1, CEBPG, TMED3, TXN2, SSR1, UBE2Q2, TGM2, MAPRE1, ANKRD40, MRS2,
XPC, UTP4, DUS2, ALDH1L1, CHURC1-FNTB, ACO1, CCDC120, EIF2S3, MAPKAPK3, APOBEC3B, NACA, POLR1A, TMEM126A, RBM23, DCHS2, SARS2, PTPN14, SERF1A, MAGEA12, FCF1, SIPA1L1, ARHGEF10L, FYCO1, NUDT13, MAGED4,
GCC1, MRPS25, MAGOHB, MRPL15, RSF1, GPC6, RPS6KA4, XPOT, CNN2, IL2RB, PAGE2B, NOB1, CTIF, FANCC, VAPA, ABHD14A-ACY1, MYOF, INPP4B, B2M, PRKCSH, DPP7, ACTR1A, TRA2A, RUSC1, PDE4A,
TMEM11, PRKAR1B, PYGL, ZNHIT6, MRPL49, BLOC1S6, DNAAF5, RAVER1, CMAS, NEK7, DEPDC1, ARMC6, GPR87, PHC2, TKFC, ARL17B, C4orf46, RNF115, MRPL12, METTL3, FGF1, SH3GL1, ITPRIPL2, SRSF1, HEBP2,
OSGEP, SND1, TIMM9, PARP1, IFI27L2, HACL2, PAPOLA, SP140L, BAZ1B, B3GLCT, ST13, N4BP2L2, NKX2-2, LOXL3, ZBED3, ANAPC13, SNX3, AP3B1, REXO2, TGFBRAP1, NFIX, ARAP3, DDX39B, ATPAF2, MSMO1,
EFHD2, PGAM5, PODNL1, SLC16A2, ARFGEF2, TRNT1, AHNAK2, ANO6, ABCE1, VMA21, SFXN3, AZIN2, CSNK1G3, GSG1, ATF7, RPE, C9orf40, SHROOM3, FRMD5, EMC1, TRIB2, USP25, ISY1-RAB43, SF3A3, RBBP9,
ARPC4-TTLL3, POLE2, TEAD1, PLPP1, MRPL14, ABR, EFR3A, MGRN1, STAMBP, CDKN1B, LIMCH1, ARHGAP10, DBNL, EPS15, CA12, PGM5, PPP1CA, FGF13, HOXC10, TSLIG3B, ACTR2, NOL12, HNRNPA1, TMEM176B, TRAF3IP2,
GALNT17, GNPDA1, MRPL42, ERFE, MRPS2, DDX1, TMEM37, OSBPL5, ZNF532, SLC25A3, UBE2K, UQCC1, HIBADH, HOXA4, POMZP3, MTFR1, PARL, HNRNPH3, NUDT2, PSMD11, UBE2N, FLRT2, ARHGAP21, ATF6, BTF3L4,
ECI1, CCNB1, TMEM243, BCL2L2, TMEM94, MLST8, SFT2D1, RPL39L, KRT33B, LOXL2, SOX18, IDH3B, DUSP11, SMARCA4, HMGA2, TRIM28, MZT2B, FASTKD2, LIMD1, CDK16, GNL3L, OSMR, RAC2, GALNT2, SH3BP5,
BIN1, RTF2, NNT, B9D1, NDUFA10, IMMP2L, L3MBTL2, SHOC1, KLHDC8B, ANKIB1, COA4, PLAC9, PHLPP1, AAR2, TRAF7, AP5M1, ZFHX3, PPIC, CCAR1, MRPS21, FCMR, MEMO1, COQ4, YME1L1, CYB561,
MCAM, MAP7D1, VPS52, TMEM164, B4GALT1, AMER1, G2E3, SELENOT, FAM110D, PLPP3, BAIAP2L1, EMID1, DROSHA, UBAC1, LYRM1, IQSEC1, ZNF672, LRRC42, IPO11, CASKIN1, TOR1AIP1, SLC35E2B, COX10, GNG4, ARPC3,
MBOAT2, DYRK4, PEX14, GJB3, PFAS, COG1, MYLK, REST, FAABTP, ZBTB22, PKP3, ZNF362, WTAP, AHSA1, PIGBOS1, GPNMB, PPCS, HOXA10, LDB2, GID8, SGSM2, ANGEL2, EDN1, DHRSX, ACADM,
TNS2, ADAMTS6, SPTBN2, CGGBP1, LMO1, RPUSD3, NPPB, ITGB2, DSCC1, ZNF785, RING1, RXRA, ARFGAP3, SMG5, KAT8, ESYT1, ELMOD3, RRAS2, SREBF2, MOGAT3, FMNL3, NHP2, UBFD1, MGLL, HBP1,
SH3TC1, RARG, PHAX, GALNT15, SNX13, SAV1, ITCH, DSN1, TPD52L1, CREBZF, PRKCE, MAGEF1, PDGFC, CCDC152, CPA5, ZC3H14, FGF21, PANK4, OAS3, STAB1, RBM5, CPSF2, SIAH1, SPNS1, FCGRT,
DNM1L, SEPTIN2, PRPF19, EFEMP1, PUS1, CREB3L1, KCNC4, HHAT, L3HYPDH, ZMPSTE24, COA5, DNAJC21, CARD16, USP24, RAB3GAP1, P3H3, FN1, TPD52L2, LETM2, NEDD4, BMPR2, WDR41, SLC15A3, PARP6, TASOR2,
NECTIN4, ITGB4, UBE2F, PPP2R2C, CDC25C, SF3B4, MPRIP, GOPC, DDX3X, DPF2, CDH24, THAP12, RNASEH2B, PEMT, SDHC, LAMP1, MYO1B, ANKRD2, JADE2, AGO2, HMGN1, LDHD, RNF217, DERL2, MED22,
NUDT8, KIF2A, NRIP1, MAU2, CCDC62, YJEFN3, KLF7, GLIPR2, CASD1, ZNF469, TXNRD1, CTF1, CCNT2, UTP20, GASK1B, RIPK1, TRIM47, POLR3G, SRPRA, MECP2, ABCB9, MED14, RPS23, WIPF1, MAF,
DUSP22, BMP7, GPRASP2, FTH1, PPRC1, ARNT2, KHNYN, TMEM40, YES1, PLEK2, INO80C, PLEKHG3, ECT2, PHLDA1, BNIP1, SLC6A16, SPPL3, TRAF3, GRK3, ACO2, CLTC, SEC22C, TNPO2, FBXO22, PUS7,
PCBD2, MRPL50, SORD, GDF9, ERCC6L, STN1, HSPH1, KIFC1, ZNF33B, DNAJB5, NINL, DONSON, CDH2, AMPH, DAAM2, WWTR1, SLC71A2, SPACA9, PARD6G, HIPK3, MCC, PCOLCE2, PLCXD1, GNGT2, TAF1D,
UXT, TMEM9, PA2G4, SLC39A11, HMGN3, TMEM231, SNURF, PIGU, TLR4, RTRAF, PHYHD1, CRLS1, CDC42BPA, TBKBP1, SLC25A15, FEZ2, PTPRN2, COG5, TARDBP, TMCC1, HDHD2, TRIP10, NRAS, DHFR, WARS2,
DKK3, RBM12, RAB10, NDUFAF3, DDX41, R3HDM1, GNPAT, ZHX2, NPPC, SMARCAD1, ZNF639, UTRN, PARP9, WDFY1, ISOC1, TMEM223, TMEM39B, PYURF, RIC8A, NPLOC4, APOBEC3F, SNRNP40, IKBKG, DCAF15, GLP2R,
NISCH, SGO1, ARHGEF25, SYCE1L, FAM193A, ALOX5AP, PRTFDC1, SETD7, CAMK1D, DCK, EPHB2, CNRIP1, CATSPERH, WRNIP1, LYN, CENPB, NME6, NUP205, RSPO4, ARFGEF1, TMEM167A, CKAP2, LSM12, CHORDC1, USP1,
AURKB, TUT4, NEURL1B, RTL8C, RTKN, UACA, LDOC1, MOXD1, TSC22D3, PEAK1, IFITM1, PRKD1, NCBP3, ARHGAP5, ATXN3, ADCY8, TMEM106B, ATL3, THOP1, AMOTL2, KIF23, DNAJB14, TRABD2B, IER3IP1, RHOQ,
DTX3L, TCAIM, TMEM14C, RPS6KA3, VLDLR, HINT3, FAF1, GGPS1, PSAT1, ROBO3, PCGF1, RSPRY1, OGFOD3, HMMR, NENF, PAPSS1, GAS2L1, TCHP, BUB1, RDX, USP39, BRD3, LPAR5, RHBDD3, CCDC74B,
COPS3, PPP2R5E, TMEM250, HEATR1, ERAL1, MIS18BP1, JRK, LDHB, DDX23, NUF2, NRSN2, NIN, FUNDC2, DNAJB6, AUTS2, DHX36, TNNC1, SMARCD3, RNF8, ZFP91, ITGB3BP, ASH2L, TM9SF3, NEIL1, PLOD2,
ZC3HAV1, EDA2R, ZFAND1, PGAM4, SFXN5, KCNIP3, ERCC8, PPP4R3B, ERBIN, CKLF-CMTM1, COPS4, LSM1, DDTL, APBB2, P3H2, TUBGCP3, MALT1, EIF3H, SESN1, DNAJC7, CTDSP1, C2orf42, FOLR3, PTAR1, YWHAH,
CNPPD1, GALE, RFX1, CIAPIN1, TRIM21, TOMM5, GTF3C4, ZNF507, SIVA1, VEZF1, MAGEA6, BCL11A, ALDH16A1, MRPL35, SARNP, BTN3A3, ACTL6A, PLEKHM2, CIAO3, ERGIC3, OPA3, ANXA4, C6orf132, LSM14B, UBE2Q1,
ZBTB20, GDI2, VPS36, PPP4R3A, SMARCA2, DRC8, ENOX2, FASN, RANGAP1, MUC1, KIAA1217, HSBP1, ARVCF, PHF21A, PPT1, SOS2, CUTA, ISCU, MDGA1, PRKCQ, SLC20A2, LY6E, SNRPA1, SPECC1L, GP6,
TFDP2, MBD4, FBXO9, PSMB2, U2SURP, SRRD, ZFR, CEP170, HYLS1, TUSC3, RAD21, NDUFAF6, MTPN, INPP4A, PRPF8, DPYSL2, SECTM1, ECHDC3, PNPLA4, AGTRAP, ZNF281, RTL8B, ZSCAN29, RAB7B, EMC10,
DENND4B, SPIN3, FNDC3B, FARS2, PHKA1, CARD8, CREB1, SLC25A36, CYB5A, SEMA4C, MRTO4, EXOC5, BTBD3, TADA3, RGS7, NME1-NME2, GSTO1, NCOA5, DPM3, MMP23B, NUP155, PTPN2, DHX35, GNPTAB, ETF1,
WDR82, CNIH4, TRRAP

Gene set: BC-54-ON71_10uM
Dose=10uM, CID 9958520, Reported to be a general HDAC inhibitor targeting HDAC1, HDAC2, HDAC3, HDAC4, HDAC6, HDAC5 (Novartis, 9958520)
Link: https://pubchem.ncbi.nlm.nih.gov/compound/9958520
